Set: WAY-362450
Species: Homo sapiens
Database: Enrichr library LINCS L1000 Chem Pert Consensus Sigs
Set type: genes differentially expressed after treatment with a drug or compound
Resource: https://maayanlab.cloud/sigcom-lincs/#/Download

Up-regulated or higher (244):
ABAT, ABCA8, ACAA2, ACE2, ACOT9, ACSL5, ACTA1, ACTN2, ADGRL2, ADI1, AFP, AGTR1, AKAP12, ALDH1A2, ALDH3A2, ANPEP, ANXA6, AOC1, APOA1, APOA2, APOB, APOE, ARG1, ARPC5, ARPP19,
ARPP21, ATP8A1, AZGP1, BIN1, BIRC5, BMP4, C5AR1, CA3, CALD1, CAMK1, CAPZB, CCNA2, CCNB1, CD69, CDC25B, CEACAM1, CENPU, CHGB, CIAO2B, CIT, CITED1, CKM, CKS2, CLDN3, COCH,
COQ2, CPB1, CSRP3, DAXX, DCT, DKK1, DLC1, DLK1, DLST, DNAJC12, DNAJC9, DPYD, DSC1, DUSP1, ECI2, EEF1A2, EGR2, EGR3, ENC1, ENDOD1, ENO1, ENO3, ESRP2, F2RL1, FAM131A,
FAR2, FCN1, FHL1, FLG, FLNB, FMO5, FUS, GAPDH, GASK1B, GATA3, GBP1, GINS2, GNAS, GNB1, GOLM1, GPD1L, GREB1, GSTA4, GSTM3, HAS2, HIGD1A, HLA-B, HLA-C, HLA-F, HLF,
HMGB2, HMOX1, HNMT, HPSE, IFI44, IFIT1, IGF1, IGLL1, IL13RA2, IL17RB, ISG15, ITPKA, JMJD6, JPT1, JUNB, KLF10, KLHL41, KPNA2, KRT2, LAMP5, LGALS1, LMNB1, LMO4, LRRC31, LSM7,
LSP1, LTF, LY6E, MAD2L1, MAP3K1, MAPK13, MARCKS, MB, MDK, MEIS2, MEX3D, MMD, MRPS16, MSX1, MTMR11, MYBPC1, MYH2, MYL1, MYL2, MYOT, NEFH, NFKB1, NKX2-1, NLRP2, NPY1R,
NR1H2, NR4A1, NR4A3, NRGN, NRP1, NSG1, OAS3, OGN, OLFM4, OLFML3, PAGE4, PCLAF, PCLO, PCNA, PCP4, PDAP1, PDIA3, PDP1, PEG3, PENK, PER3, PFKL, PGC, PHYH, PIP5K1A,
PLXNA2, PNMA2, PPID, PPP1R13B, PPP3CB, PRKACA, PRMT1, PRR15L, PSD3, PSMB8, PSRC1, PTTG1, PTX3, PYCARD, RAD21, RAD23B, RBBP8, RBP4, RELN, RGS4, RHOB, RNASE1, RNH1, RTN2, SCGB2A2,
SCML1, SCUBE2, SERPINA1, SFRP1, SIRT3, SLBP, SLC12A7, SLC25A14, SLC26A3, SLC39A4, SLN, SMC1A, SNRPB, SNRPG, SPTSSA, SRC, STMN2, SYT1, TAGLN2, TCL1A, TFF1, TGFBR2, THBS1, TIMM8B, TLE4,
TMED9, TMSB15A, TNIK, TNNC2, TNNI2, TNNT1, TOX3, TTC3, TTN, TYMS, TYRP1, UBE2G2, UBE2S, VIL1, VPREB1, VPS28, YWHAB, YWHAH, ZBTB10

Down-regulated or lower (249):
ACAT2, ACSBG1, ACSL3, ACTG2, ADAM19, ADAM28, ADAMDEC1, ADGRG2, ADIRF, ADM, AHNAK2, AHSP, ALAS2, ALDH1L1, ALDH3A1, AMIGO2, ANOS1, APOL1, AQP1, AQP3, AQP5, ARHGEF12, ARNT2, ASRGL1, ASXL2,
AXL, BHLHE41, BICD1, BPGM, BPIFA1, BPTF, C3, CA12, CARMIL1, CASP2, CAV2, CD40, CD55, CD9, CEBPB, CEBPZ, CEMIP, CFD, CFH, CHAC1, CHI3L1, CIAO3, CLCA4, CLU, COL9A2,
COL9A3, COXFA4L2, CP, CREB1, CREB3L2, CSGALNACT1, CSRP2, CST6, CSTA, CTSK, CYB5R2, CYP26B1, CYP4B1, DDX3Y, DNAJA3, DNAJB6, DUSP4, EHD3, EIF1AY, ELK3, ENO2, EOGT, EVA1B, EZR, FADS1,
FAT1, FOXC1, FTH1, FXYD2, FYN, GADD45A, GALNT14, GMDS, GNA15, GNE, GPC1, GPRC5A, GREM1, HAPLN1, HBB, HK2, HLA-DRA, HSPA2, IDH1, IGFBP2, IKZF1, INHBA, INHBB, INSR, IPO13,
IRS1, ISCU, ISG20, ITGA6, ITM2C, ITPRID2, KCNN4, KDM5D, KIF14, KIF18A, KRT13, KRT15, KRT16, KRT17, KRT19, KRT23, KRT6A, KRT6B, KRT7, KRT81, KYNU, LBH, LCK, LITAF, LMO2,
LPAR2, LRP8, LTBP3, LYPD1, MAGEA3, MECOM, MEIS1, MMP1, MNAT1, MOK, MSLN, MT1F, MT1G, MT1H, MT1HL1, MT1X, MT2A, MUC5B, MYLK, MZB1, NFKBIE, NR1H3, NUPR1, OLFML2A, P3H2,
PALLD, PAN2, PAPSS2, PCDH17, PERP, PHLDA1, PIK3CD, PIK3IP1, PIK3R3, PIPOX, PLAAT3, PLAU, PLPP2, PLXNA1, PMP22, PPL, PPOX, PPP1R16B, PRKCH, PSCA, PSIP1, PTPRZ1, RAB13, RAB29, RARRES1,
RBM34, RBPMS, RGS10, RIDA, RND3, RRAD, RUNX3, S100A2, S100A8, S100A9, S100P, SCGB1A1, SDC1, SDC4, SEC14L1, SEL1L3, SEMA3A, SEMA3F, SEMA5A, SERINC5, SERPINB3, SERPINB4, SERPINB5, SERPINB9, SERPINE2,
SERPING1, SH3BP4, SIRPA, SLC20A1, SLC2A1, SLC30A1, SLC31A2, SLC35D1, SLC38A1, SLC38A6, SLC6A8, SLPI, SOCS1, SOX9, SPP1, SPRR1A, SPRR1B, SPRR3, SPRY4, SQSTM1, ST13, ST6GAL1, STC1, STEAP3, SUSD6,
TCF7L1, TFRC, TGM2, TMEM45A, TMT1A, TNC, TNFRSF21, TNS1, TNS3, TOB1, TPSAB1, TPSB2, TRIB2, TRIM29, TSPAN1, TSPAN6, UCP2, UPK1B, UST, VOPP1, WFDC2, ZBED2, ZNF14, ZNF185
